Organism: Homo sapiens
Source: Harmonizome dataset LINCS L1000 CMAP CRISPR Knockout Consensus Signatures
Set type: gene perturbation
Association: gene-gene associations by differential expression of gene A following perturbation of gene B
Measurement: gene expression by L1000 assay

Increased expression (250):
WDR7, S100A8, CA2, LCN2, TNNT1, MYOF, ATP6V1D, NRCAM, ANXA3, COG7, BASP1, CLTB, TIMM22, PFKFB3, HTRA1, AREG, LOXL2, FCGBP, S100A9, TCN1, TNS3, EHD2, SLPI, ACTN1, TSPO,
SLC4A4, ZNF91, UCP2, BHLHE41, SEMA3C, SPATA20, MICAL1, CX3CR1, SNCA, SRGN, CA12, CLIP2, GSTP1, PFKL, CHI3L1, GRAMD2B, TCF4, TENM4, ZYX, STC2, FGFR3, NPIPB3, ELANE, TARP, MGLL,
SLC1A3, FOXD1, NCAM1, PSCA, CUX1, SCD, ASAP2, CNTN1, PFKP, BLNK, MMP9, PTK2B, MBOAT7, HSPA1A, MBL2, COPG1, CARMIL1, HMGCS2, TRIP6, AZU1, ABAT, ZKSCAN1, NACC2, NPAS2, NDRG1,
TFF1, TRIM29, TCIRG1, AHNAK2, AMOTL2, ADAMTS1, EFNB2, NID2, KLK11, CAMP, PI3, ST3GAL5, AMIGO2, TUBA4A, MYRF, NT5E, VASH1, PXDN, BIK, PIK3CB, PLA2G2A, MXRA7, RUVBL2, MEIS2, KLK10,
ATP13A2, GAREM1, ZC3H12A, PTK2, SPRY2, GADD45A, SIK1, GPX1, PHACTR2, HERC2, CDR2L, CPSF1, NARS1, SLC38A1, IPO13, MYH10, MRC2, PDZD2, SKAP2, NOTCH1, MVP, DEFA4, TLE4, PRKAR2B, WWC1,
PLBD1, JMJD6, CEBPA, KIAA0930, FAM107A, CTIF, ZIC1, FGFBP1, NDUFS7, PIM1, DHRS9, CAPG, TRIM16, MINK1, SLC66A2, GALNT1, MCM3AP, SERPINB5, SEC14L1, SPATS2L, APOLD1, SLC26A2, TXNL1, ARG1, C3,
AUTS2, NUAK1, TSPAN5, VCL, FZD2, GM2A, ACADVL, RUNX1, METRN, ANKRD11, MT1X, P3H2, FJX1, GSDME, MUC5AC, LAMB1, ATP9A, CDA, GPRC5B, SIRPA, RAB11FIP1, SMC1A, PTPRK, CST7, LONP1,
CDC42BPB, NCDN, SLC2A1, PHLPP1, MICAL2, SMAD7, ZNF395, PPME1, ATP2B4, MEG3, PTPRE, HECTD3, OSBPL1A, DOCK9, TLE1, EIF4G3, CAVIN1, TRRAP, DGKZ, PEG10, SLC7A11, PRTN3, TMEM164, BTG2, SYT17,
SLC20A1, GYS1, SEL1L3, LAMA5, CHD7, CEACAM8, TECPR2, SEPTIN8, IRF1, MFAP3L, STK39, MAP7D1, SYNGR3, VPS13B, PPL, VPS4B, ZSWIM8, SLC14A1, ITPKB, ZFHX4, TSC22D2, CYBB, PLXNA1, COL9A2, EPS8L1,
AP3D1, DACT1, TUFM, SPRR3, STUB1, EGR1, MLXIP, AMPD3, TPBG, PDZK1IP1, TRIM28, TBC1D16, MAFF, TCAF1, EXOC7, SLC46A3, MEGF8, KLF5, CTSG, PNMA2, RABEP2, MINPP1, ARPC1B, DHRS2, PADI2

Decreased expression (249):
SSBP2, IFIT1, NFATC3, IFI44, EPCAM, TCIM, CPB1, MCOLN1, LUM, IFI27, PCSK1, FGF13, ADGRG2, RBM3, SCGB1D2, SELENOP, IFI44L, FRZB, DCLK1, CXCL14, CYP1B1, ALDH1A2, IL13RA2, NVL, RPS4Y1,
BAG2, GAPDH, STK26, TFPI, CNIH4, WFDC2, ARPP19, LGALS13, GGH, DNAJC12, TMEM14B, YEATS4, FNDC3A, POLE2, ISG15, SPTSSA, KCNS3, MGP, CLEC2B, SLC1A1, KRT19, LPAR6, GLOD4, RAD51AP1, PELI1,
PON3, TNC, ANKS1B, FASTKD3, TMX4, CLDND1, RPA3, DAZAP2, LAPTM4B, CD59, WIF1, KMO, CARTPT, CTSK, SAP30, ESD, SPC25, RNF5, OIP5, AGTR1, HNMT, MOB4, KANSL2, ATG5, FZD6,
RAMP1, CD40, NPY1R, RAD23B, SORBS2, IFI6, PGAM1, CMAHP, NPM3, CCNB1, MMP7, PTBP2, HSPE1, GSTA4, SYBU, POSTN, RSL24D1, JCHAIN, GCH1, MARCO, SERPINF1, CXADR, ARPC5, PEX2, CKS1B,
BMI1, TSPYL5, APOBEC3B, SRSF1, CD52, FBXO5, EIF1AY, CHRDL1, REV3L, SCGB1A1, VCAN, FABP1, COL15A1, CD99, PELO, ZDHHC6, CCL19, HOXD1, ENPP4, TDO2, PDSS1, ILF2, COCH, AGA, HPN,
ACTL6A, MOXD1, HEY2, SLC39A8, SRP9, KDM5D, BPHL, PTH2R, UAP1, SELENOF, TXNDC9, GAS2, MRPS30, GSTO1, ADGRF5, BCHE, CR2, HMGN4, SMCHD1, OSR2, CD69, PARPBP, CALCRL, MRPL42, SERPINB9,
MX2, POLE3, NDC80, MAD2L1, UXT, BTG3, PLA1A, PRPF4, TOX3, GTF3A, MED21, C4BPA, CPB2, RLN2, SDHAF3, FBXO28, OLFM1, TAGLN2, TAF9B, OAS2, PLEKHF2, THAP9-AS1, GTF2H5, UGT2A3, GABRP,
SFTPD, FMO5, SERPINA5, NDN, CYP2B6, ANGEL2, CAMKK2, PRIM2, PLN, CALCA, CD1E, ADH1B, RBX1, CDC123, PQBP1, COPS7A, HS3ST1, HS2ST1, CP, SERPIND1, SCGB2A2, PAPSS1, RRP15, IGF1, LCK,
PIP, NEK2, PON1, TMA16, CAPRIN1, GSTT1, EMP1, FZD10, TXN, CRIP2, TTK, RRAS2, CD46, PRDX4, MRPS18B, UBE2E3, SPON2, VCAM1, RNASE1, SERPINA7, MX1, CCN3, MAGEA12, MYH11, IGFBP1,
CEP15, CDC42EP3, ITPRID2, ASF1A, FCGR2B, MAFB, SDC2, CALML5, CYBRD1, CD83, CHPT1, GIPC2, CYP2A6, CCL20, OSBPL8, PIGC, PLPPR1, CASP8, PHTF2, C1orf115, RNASEH2B, EDNRB, LAPTM4A, MYO5C

Gene list: IRAK4
interleukin-1 receptor-associated kinase 4. This gene encodes a kinase that activates NF-kappaB in both the Toll-like receptor (TLR) and T-cell receptor (TCR) signaling pathways. The protein is essential for most innate immune responses. Mutations in this gene result in IRAK4 deficiency and recurrent invasive pneumococcal disease. Multiple transcript variants encoding different isoforms have been found for this gene. [provided by RefSeq, Aug 2011] (NCBI Entrez Gene Database, 51135)
Link: https://ncbi.nlm.nih.gov/gene/51135
